Set: NT5DC2
Organism: Homo sapiens
Source: Harmonizome dataset CM4AI KOLF21J CRISPRi Gene Perturbation Atlas
Set type: gene perturbation
Association: gene-gene perturbation associations by differential expression of gene A following perturbation of gene B
Measurement: gene expression by RNA-seq
5'-nucleotidase domain containing 2.  (NCBI Entrez Gene Database, 64943)

Increased expression (229):
ARMCX5-GPRASP2, SHCBP1L, CD5, OIT3, PDYN, ATOH8, RSPH6A, CHI3L2, RGPD4, CD22, FAM228A, ALDOB, PEAR1, DEPP1, GASK1B, PRR18, SIRPB2, C1orf232, EDDM3A, ADAT3, NOTUM, SLC23A3, GIMAP2, TAL2, TNFRSF9,
GYPB, SULT1A4, PAX3, PAX9, NPIPA8, MISP, TAS2R41, NLRP6, ASCL1, ASCL5, MS4A6A, RNASE9, CCDC89, DDX53, EPHB3, STEAP4, CHRNB3, THSD1, HSD17B13, MYO1A, RASSF6, TMCO5A, HBZ, CPLX3, CSTL1,
FFAR4, PRG4, RNF183, KHDC1L, TSPAN1, FCMR, TTR, FOXC1, ADRB3, RSPH4A, MYH6, TRAPPC3L, LTB4R2, OTOS, SULT1B1, MINAR2, NOTCH2NLB, FGFBP2, IL1RN, SLC25A41, NCF1, CCDC116, PGAM4, CELF3, CD14,
PI16, NR1H4, CEMP1, SLC6A18, OAS1, AMHR2, CACNA1S, MYOC, INSRR, SASH1, ETDC, UTS2B, C2orf66, HDGFL1, PGR, CXCR6, CLEC1A, SPANXC, EHF, TESPA1, OR10R2, LRTM2, NXNL1, KCNA6, OXGR1,
APLNR, MGP, IGLL1, CALHM3, SLC6A20, CHIT1, KCNV1, KLK15, FGR, AICDA, OR52K1, CCDC27, MAB21L3, HSD17B6, HUS1B, TAF7L, PRSS38, CPA3, NPHS2, CTSE, LRCOL1, LAMB4, WNT10B, WFDC10A, APOL3,
SCGB1A1, ECM1, C9orf57, ZNF831, ACKR1, SRD5A2, NUTM2B, CHRM4, GALNTL5, ESAM, WNT2, HGFAC, SMIM22, TBPL2, PRRX1, SLC36A3, RAB11FIP1, WFDC8, PPP4R1, LOC728743, KBTBD8, FBXW9, IFIT3, ADAMTS5, CSTPP1,
INTS14, NRG2, SNX14, MAP2K7, PSAT1, CFAP298, TRIP4, POMT2, PLA2G15, ZNF417, SFRP1, RORB, THTPA, YPEL4, AP1G1, B3GALNT2, ACBD6, NDUFAF5, CITED4, PTPN4, CCDC32, PLOD3, PGAP2, AMN, HMGN1,
DCBLD2, HBS1L, CFAP47, PDE6A, UBA7, SCRT2, CMTM5, KIF25, CALHM2, IRF2BPL, METTL3, COA3, BCOR, DUS2, PTBP3, ISM2, OR56B2, GALNS, SEPTIN3, PA2G4, ZC2HC1A, KPNB1, ACADSB, SLC16A14, RAPGEFL1,
MAGI2, CDH8, MPDU1, HPX, THOC6, TRIB1, GGT1, FNBP4, UTP18, MRPL27, MED20, ATP5ME, NIPA2, TNFRSF10C, MAP4K2, FBXO45, COQ7, MRPL32, APBA2, LLGL1, RTEL1, NUDT8, FAM20C, TMEM191C, SEMA5B,
STMP1, SPOCD1, NUP62CL, DAG1

Decreased expression (134):
- LGALS14 (galectin 14)
- ELOVL2 (ELOVL fatty acid elongase 2)
- ACADL (acyl-CoA dehydrogenase long chain)
- ACY1 (aminoacylase 1)
- CAMK1D (calcium/calmodulin dependent protein kinase ID)
- PCDHB15 (protocadherin beta 15)
- CLDN23 (claudin 23)
- CNTNAP4 (contactin associated protein family member 4)
- ABCB7 (ATP binding cassette subfamily B member 7)
- NT5DC2 (5'-nucleotidase domain containing 2)
- RAG2 (recombination activating 2)
- CCNA1 (cyclin A1)
- OSBPL7 (oxysterol binding protein like 7)
- MEF2A (myocyte enhancer factor 2A)
- CEP126 (centrosomal protein 126)
- POPDC2 (popeye domain cAMP effector 2)
- SLC16A3 (solute carrier family 16 member 3)
- RP1 (RP1 axonemal microtubule associated)
- DMRTC1B (DMRT like family C1B)
- AVP (arginine vasopressin)
- TUBB8 (tubulin beta 8 class VIII)
- NLRP3 (NLR family pyrin domain containing 3)
- KL (klotho)
- GFAP (glial fibrillary acidic protein)
- ATOH1 (atonal bHLH transcription factor 1)
- FABP1 (fatty acid binding protein 1)
- CARD18 (caspase recruitment domain family member 18)
- SIX6 (SIX homeobox 6)
- CFAP157 (cilia and flagella associated protein 157)
- CPHXL2 (cytoplasmic polyadenylated homeobox like 2)
- CATSPERH (catsper channel auxiliary subunit eta)
- C20orf202 (chromosome 20 open reading frame 202)
- IFIT1B (interferon induced protein with tetratricopeptide repeats 1B)
- REP15 (RAB15 effector protein)
- PRDM7 (PR/SET domain 7)
- ZAR1L (zygote arrest 1 like)
- CFAP45 (cilia and flagella associated protein 45)
- BHLHA9 (basic helix-loop-helix family member a9)
- SIM2 (SIM bHLH transcription factor 2)
- ERVFRD-1 (endogenous retrovirus group FRD member 1, envelope)
- RAET1E (retinoic acid early transcript 1E)
- LOX (lysyl oxidase)
- SELENOV (selenoprotein V)
- CLEC4D (C-type lectin domain family 4 member D)
- LY6G6C (lymphocyte antigen 6 family member G6C)
- CXorf58 (chromosome X open reading frame 58)
- LAMP3 (lysosome associated membrane protein 3)
- GABRR1 (gamma-aminobutyric acid type A receptor subunit rho1)
- SLITRK1 (SLIT and NTRK like family member 1)
- NYX (nyctalopin)
- DZIP1 (DAZ interacting zinc finger protein 1)
- CPAMD8 (C3 and PZP like alpha-2-macroglobulin domain containing 8)
- SNX31 (sorting nexin 31)
- APBB3 (amyloid beta precursor protein binding family B member 3)
- FAM229A (family with sequence similarity 229 member A)
- NFIA (nuclear factor I A)
- IDUA (alpha-L-iduronidase)
- SHANK2 (SH3 and multiple ankyrin repeat domains 2)
- MRPL16 (mitochondrial ribosomal protein L16)
- RDH12 (retinol dehydrogenase 12)
- PLK4 (polo like kinase 4)
- COMMD5 (COMM domain containing 5)
- BLM (BLM RecQ like helicase)
- ERH (ERH mRNA splicing and mitosis factor)
- SLC5A9 (solute carrier family 5 member 9)
- DUSP26 (dual specificity phosphatase 26)
- TTLL2 (tubulin tyrosine ligase like 2)
- RNF214 (ring finger protein 214)
- MEOX2 (mesenchyme homeobox 2)
- FBXL22 (F-box and leucine rich repeat protein 22)
- SLC15A5 (solute carrier family 15 member 5)
- CST3 (cystatin C)
- OOEP (oocyte expressed protein)
- ABCG4 (ATP binding cassette subfamily G member 4)
- OLFM1 (olfactomedin 1)
- STK31 (serine/threonine kinase 31)
- HNRNPK (heterogeneous nuclear ribonucleoprotein K)
- ANKRD11 (ankyrin repeat domain 11)
- SDHD (succinate dehydrogenase complex subunit D)
- TRAF4 (TNF receptor associated factor 4)
- NOB1 (NIN1 (RPN12) binding protein 1 homolog)
- AKR1A1 (aldo-keto reductase family 1 member A1)
- ENAH (ENAH actin regulator)
- S100A13 (S100 calcium binding protein A13)
- UNC50 (unc-50 inner nuclear membrane RNA binding protein)
- SFXN3 (sideroflexin 3)
- BNIPL (BCL2 interacting protein like)
- ELAVL3 (ELAV like RNA binding protein 3)
- RGS2 (regulator of G protein signaling 2)
- EBF3 (EBF transcription factor 3)
- SLC30A6 (solute carrier family 30 member 6)
- USP6NL (USP6 N-terminal like)
- UBXN6 (UBX domain protein 6)
- CNTN1 (contactin 1)
- FOXP2 (forkhead box P2)
- B3GALT2 (beta-1,3-galactosyltransferase 2)
- NOSIP (nitric oxide synthase interacting protein)
- NOC3L (NOC3 like DNA replication regulator)
- GTF2A1L (general transcription factor IIA subunit 1 like)
- NCCRP1 (NCCRP1, F-box associated domain containing)
- DGCR2 (DiGeorge syndrome critical region gene 2)
- NWD2 (NACHT and WD repeat domain containing 2)
- RSBN1L (round spermatid basic protein 1 like)
- GOLGA6C (golgin A6 family member C)
- LMNTD1 (lamin tail domain containing 1)
- SNX15 (sorting nexin 15)
- SLC8A2 (solute carrier family 8 member A2)
- IFT25 (intraflagellar transport 25)
- CNTLN (centlein)
- PSMC2 (proteasome 26S subunit, ATPase 2)
- CCDC141 (coiled-coil domain containing 141)
- CCAR2 (cell cycle and apoptosis regulator 2)
- GPC3 (glypican 3)
- CLIC4 (CLIC family member 4)
- THAP6 (THAP domain containing 6)
- BUB1B (BUB1 mitotic checkpoint serine/threonine kinase B)
- FAM162A (family with sequence similarity 162 member A)
- ZFYVE28 (zinc finger FYVE-type containing 28)
- ZNF211 (zinc finger protein 211)
- SALL2 (spalt like transcription factor 2)
- SUCLA2 (succinate-CoA ligase ADP-forming subunit beta)
- GPR68 (G protein-coupled receptor 68)
- LACTB (lactamase beta)
- MLKL (mixed lineage kinase domain like pseudokinase)
- PREPL (prolyl endopeptidase like)
- ELL3 (elongation factor for RNA polymerase II 3)
- MAPKBP1 (mitogen-activated protein kinase binding protein 1)
- GALNT10 (polypeptide N-acetylgalactosaminyltransferase 10)
- RAB43 (RAB43, member RAS oncogene family)
- UBFD1 (ubiquitin family domain containing 1)
- LAMTOR5 (late endosomal/lysosomal adaptor, MAPK and MTOR activator 5)
- TTLL1 (TTL family tubulin polyglutamylase complex subunit L1)
- SACK1H (scaffolding CK1 anchoring protein H)
- TMEM234 (transmembrane protein 234)
